# TSSK4

Organism: Homo sapiens
Source: CM4AI KOLF21J CRISPRi Gene Perturbation Atlas, Harmonizome

Up-regulated genes (226):
ALDH1A3, ENPP6, LRGUK, NDST3, ZNF804A, ZNF41, MAGEB3, RBM24, FAM181B, SCN10A, PYM1, GPR37L1, CLEC4D, LRCOL1, FAM9C, ASPG, PAX2, KPNA5, C13orf46, DPRX, KHDC3L, C7orf33, TRIM29, APOA2, PARVG,
FCGR2A, NAT2, ZNF770, WDR38, TMEM238L, ART4, SMIM32, GRIN3B, CFP, IL16, FGFR1OP2, KL, P2RX6, ASGR2, SLC16A11, PDYN, HIGD2B, ADIPOQ, R3HDML, CFHR3, PKDCC, ROBO1, MINAR2, SPAG8, B3GLCT,
LY6L, UBASH3B, NIPSNAP3B, TMEM31, CLDN24, TLR7, HOATZ, TIPE1, VSIR, HMGB1, PPP6R2, TGM2, WNT7B, LRTM3, COX8C, PCDHA7, AXDND1, CPHXL, CXorf38, C5AR2, NCR3, NXNL1, CLDN16, BDKRB1, C11orf86,
NEU4, DNAH2, PTX3, KRTAP1-1, THEM5, RAB44, CXCL1, PROZ, SKOR1, SIGLEC15, RLN3, ENTPD3, TAF7L, GATA4, FAM228A, LGALS14, PLAAT2, PSCA, OLIG1, PSMC2, SLITRK6, LRRD1, UQCRC2, MATN2, CTSS,
AKR1B10, RIDA, ANGPT2, APOC2, RHOXF2, RPIA, PRRT1B, GBP3, HPR, HLA-DPA1, GOLGA8J, BATF, SLC7A4, KCNE2, NANOS3, FAM177B, CAPS, C12orf71, TMEM100, C1QTNF3, FAIM, CLEC20A, PACC1, NTSR2, ENOX2,
MAJIN, ELOVL3, MUC13, OR2AG1, HASPIN, OR8D4, MYH13, FAM237A, SHE, H2AC13, CBLIF, DYNLRB2, LMOD2, KLK7, P2RY4, ADAM18, GALNT5, LATS1, ODAD3, CIMIP2C, TNKS, CD248, PRR15L, CACNA2D1, TP53INP2,
KLF15, ART1, CLIC5, KLC4, LCN12, SELE, ZNF529, MYPN, GPRC5A, MEPE, TDRD10, MSANTD1, DNAJC22, LILRA2, PCDHGB3, RHEX, TMCO2, SCML1, UCHL3, SLC22A6, GABRR2, TMPRSS4, LRRC4B, ZP2, PCDHA8,
ZNF322, PNPLA1, GPR35, CYP46A1, PVRIG, UCP3, ACER1, KLHL5, CSNK1D, IRAG2, SLC4A4, GABRB1, OPRL1, ITIH2, GSTT2, MR1, KCNN1, ASTL, PATE4, C7, ARHGEF2, CPHXL2, SLCO1C1, CKS2, ACSM5,
TMPRSS11D, RSPO3, CAVIN2, ABCB9, LITAFD, SLC6A2, SUN3, NKAPL, CGN, CYP2E1, GPR150, ZNF441, APOL4, LCN15, OR2A7, TRIM42, NWD2, OR2AT4, PTGS2, CD53, CFAP107, SIRT4, CCN3, OR52E6, ANKRD50,
EXOC3L4
